Organism: Homo sapiens
Source: Enrichr library Sciplex Drug Perturbation Signatures 2025
Set type: genes differentially expressed after treatment with a drug or compound
Resource: https://jaspar.elixir.no/

Up-regulated or higher (500):
USP8, ELAVL4, ABO, CDC50A, BRIP1, LIMK1, KIF2A, TTI1, CFAP161, IQSEC1, SUPT6H, SETD1B, ANK1, PTGES2, SDHB, PCMT1, RPS29, PLEKHA5, MICU1, GALNT5, KIAA0232, SNTB2, CYTH1, GOLM2, SCAF8,
BCR, WASL, MCAM, UBE2G1, RAP1A, CORO1C, EIF4ENIF1, ATXN2, ANKRD28, VTI1A, PTGER3, SLC25A13, HBG1, SELENOI, RCOR1, MTHFD1, HOMER1, SHLD2, SLC39A6, UBXN11, DYNLT1, GLG1, PHKA2, ZMYND11, CTTN,
ARL13B, CBFA2T3, DDOST, ROCK1, PEAK1, MYO1D, HADHB, TNIK, PRKAR1B, ASH1L, EEA1, SLC2A3, IFT81, PHACTR2, MARCHF6, PARD3B, NUDCD3, NCOR2, VAMP8, CLIP2, ITM2C, PPP2R5C, SLC6A6, LCLAT1, MAP3K3,
SSH2, AP1S2, MICAL3, JUP, USP34, RPLP1, CEP152, TRAK2, FBXW7, EIF1AX, SURF6, SNRPD2, FBXO11, PTK2, PPP1R12B, MAML2, DIAPH3, TENM3, YES1, RERE, CAMKMT, ARHGEF3, RPTOR, BMPR2, SLC39A14,
SQLE, MBTD1, TLE5, PTPN7, USP20, DCP1A, SCG3, ZFPM2, ZSWIM6, NUCB1, PROS1, NPC1, RCC1, EIF2B3, TASP1, HM13, RTN4, TRAPPC10, XPR1, ZNF800, SPIDR, AKAP12, SPIRE1, SUSD1, TXNL1,
BRAF, BAIAP2L1, PSMD14, PLEC, HOOK2, GRHL2, TOP2B, EIF2S2, TXNRD1, TMEM131, RCL1, DNAH14, STRN3, NUP133, DNAJB6, ZNF609, BMP2K, BAZ2A, COX6B1, GULP1, BCAT2, TAMM41, TET3, TASOR2, PRKD2,
GATA1, R3HDM1, LPIN1, ZNF277, KATNAL1, EXO1, PICALM, ABCC4, NOMO1, USP3, TNRC6B, MAPK1, EP400, RREB1, LZTR1, BIRC6, STRIP2, AK1, BRD4, RPL12, TTC3, TEC, ADGRB3, NDUFS1, PRCC,
TNFRSF1B, RMDN3, GNL2, ACO2, SLC38A5, APIP, SERPINB9, RYBP, CFDP1, RUVBL2, ANGPT1, TMEM33, XPO5, KIF13B, CAMK2G, CAMTA1, PDE8A, MEIOB, TANC2, PFKP, SMG9, CUL5, SUGP2, TANGO6, TNRC6C,
GCN1, MAPKAPK2, P2RX1, VAPB, BMPR1A, PER2, TMED9, MYO9A, ADGRV1, SEC63, GATAD2B, HECTD1, SND1, AGAP1, ZMYND8, MYB, ADIPOR2, TBCE, RAB3GAP2, RPL27, GATAD2A, RUNX1, LIMS1, NUDCD1, ADAM10,
ACTR3B, SEMA4B, RORA, BCAS3, SHPRH, AHCYL1, ATF6, PLEKHM2, SEPTIN6, CNST, ELAPOR2, DDX10, SCD, AK3, NIN, TPGS2, TAF2, CDH12, ARHGAP12, SON, ATL3, FAM133B, PMPCA, PBX1, ELOVL5,
EXOC6, ANKRD17, MEF2C, EPC2, SLC27A2, RNF215, WTAP, KIF18B, VARS1, PLAA, MFSD12, MAN2A1, MXD1, LLGL2, SYNCRIP, PISD, EP300, KRTAP11-1, ZNF804B, RNASE3, COX5A, GNB1, MSN, NASP, MTF2,
CDC42BPA, CDC45, ZNF215, SMYD3, DHX35, SIL1, ANTXR2, TSPAN5, KIF1B, HS2ST1, PUS7L, ZFR, CPSF6, SCAMP3, CENPK, WAC, AGO3, TBC1D9B, RPS6KA3, KDM3B, FLT1, PSMA5, KIAA1958, TNFAIP8, ITGB1,
RBMX, HDAC7, FGF13, MBNL1, GTF3C5, UBE2E1, CCNT2, GNGT1, ANKLE2, KANSL1, TIMM50, CPPED1, ROCK2, PPP6R2, HBE1, MFGE8, CDC42BPB, PDCD11, TBL1X, GALNT1, SH2B3, NSMCE2, PCDHB16, HERC4, MCCC1,
PIK3C3, CDK19, DSTYK, CNKSR3, USO1, G3BP1, ADAMTS3, ZNF3, CYBRD1, PKP4, CBL, NPLOC4, SNUPN, SLC25A23, SLC23A1, LINS1, PTPRC, ZC3H7A, BACH2, USP48, SNX13, SECISBP2L, AHCYL2, RFX7, HEATR5B,
VMP1, KRT8, INO80, TP53BP1, ITGA2B, SLCO2B1, PRKRIP1, RPS17, STXBP5, ZMYM2, IGF2BP1, AGAP3, LRRC4B, SATB2, GINS1, MAN1A1, SPTLC1, EPB41L2, TRIM37, TFRC, IWS1, IDE, RBM28, ERC1, AIG1,
GRAP2, ARIH2, SENP6, CDC42SE2, ATG5, STRN, QSER1, SFMBT2, OLA1, RAB31, GNE, NAE1, IRF3, LYRM4, RBM5, PSMD7, DENND1B, MTPN, MARK2, RBFOX2, ERCC1, MITF, DENND5A, GBA2, SNX31,
SPRED2, TTL, ABL2, FDFT1, GMDS, PUM2, SLC5A3, INPP4A, RBBP6, GOLGB1, UNC13D, EPHB6, NDE1, SLC25A37, PLD3, NOCT, SIK3, HBS1L, MAP2K5, ALDH1A2, HSDL2, RAB11FIP3, TAOK1, BTAF1, RRAS2,
SPAG9, CCNY, ARHGAP21, MBOAT1, LATS1, SDHC, ZDHHC17, SIK2, KLHL18, MON2, SLC27A4, ATOSA, AP3B1, INTS1, PSMB2, IGF2BP2, MAP7, TEX2, TLK2, ZMIZ1, PRKCA, PPIB, TGFB1, ZEB2, IFNGR2,
AGK, LMBR1, STON2, FAM13A, ASAP1, COL1A2, RB1CC1, VPS26C, DIAPH1, ABHD3, NUDT3, ST6GAL1, CMIP, DNAJC1, DYM, PUS7, RNF24, ACACA, NFATC3, PDZD8, ATP9B, MINK1, PLCL1, HIRA, FNBP1,
TTC27, NFATC2IP, INVS, UBE3D, FOXP1, CRY1, USP40, LTBP1, ETHE1, PRKCB, ABCC1, WNT5B, USP33, DGCR2, RAB8A, MARCHF7, ANK3, JARID2, NIPA1, SKA2, ITGB5, MYO19, CFLAR, ADGRE2, TPM4

Down-regulated or lower (500):
INSIG1, RBM20, HSP90AB1, TUBB4B, FAM120A, CCNI, PUM1, ZNF804A, VAPA, YY1, AMBRA1, PITRM1, TPR, SUMF1, RBM14-RBM4, MDN1, ACSS2, RPL18, LIN54, EDARADD, MECP2, SMC1A, PI4KA, HLCS, HNRNPU,
SETD5, GCC2, RNF8, RHBDD1, SFSWAP, NCR3LG1, MKI67, CLIP1, XPO1, NUDT5, EHBP1, RFC2, TXNIP, VKORC1L1, TRRAP, SRSF4, LRP8, DDX56, FAM222B, ABHD18, CBR4, TUG1, BRD2, PPHLN1, OSBPL8,
ARHGAP24, IPO9, BLVRB, MAP1B, CNOT10, USP32, MAP4K4, EIF4G1, ABHD5, FLNA, RBM15, FN1, SLC37A3, RPL7A, KAZN, DDI2, HBG2, LDHD, MCM4, NT5C2, HEATR1, SLC27A5, RPS6KB1, FRRS1, SOX6,
CLCN3, NUP210, ACAP2, SLC7A11, MAZ, AAK1, HNRNPR, ZFAND3, GABRG3, DEK, NFE2L2, RPS6, COP1, GTF2IRD1, TMLHE, EIF2S3, USP15, ELOF1, MARCHF3, CFAP97, SLC6A8, H1-10, JAK1, CBX5, SNX2,
ELP6, PPM1G, PRELID2, ARL15, FARS2, PTP4A2, TMEM41B, CNOT4, PPP1R12A, ORC4, NPEPPS, CRKL, HSP90B1, IPO7, RHD, LARP1, KIF15, PPP5C, RANBP2, LYN, ATAD2B, CANX, NAA25, ZYG11A, TRIM24,
SFTPA2, MRPL13, ARL6IP1, FBXO17, CENPE, KHSRP, GPHRA, WDR33, GLUL, MTDH, GABPB1, REST, OGDH, IARS1, HMGCS1, HSPB1, TANK, ACBD6, KHDRBS1, FAF1, URB1, TRAPPC11, SLC25A3, SHARPIN, YIPF4,
NOC2L, SPTA1, SF3B3, FOXN2, N4BP2L2, PSMD1, ZNF367, RAD21, RBBP5, TFDP2, SCAP, ARHGAP11B, RPL21, TFR2, MACC1, BIN3, JMJD1C, SESN2, PRRC2C, COA1, CDC14A, SCARB1, SRRM1, ADAM17, RRP1B,
KIF16B, ELOVL6, RNF217, U2SURP, SLC7A5, RAI14, LRBA, PHKB, LIN9, POLR1A, ATP13A3, TOP2A, EPB41, STAT5B, EIF5B, GALNT2, FBXO42, RNPS1, RSL1D1, SBF2, DMD, B3GALNT2, EPS15, RBPJ, XRCC5,
NUCB2, PABPC1, RPS2, TFDP1, TAC4, CENPP, NOL9, SAFB, SRP72, KDM4C, CHST11, USP14, CRADD, CSDE1, CTSD, SLC39A3, ATP5F1B, DENND4C, MKLN1, YAF2, IQGAP2, ARL5A, TRAPPC9, DNAJC6, BLM,
CLIC4, SMIM14, IMMP2L, LOC112694756, INTS7, LDLR, BAZ1B, HERC2, USP12, DLGAP4, CS, NIPBL, MBD5, NFYC, TMEM168, ITGB3BP, FDPS, MRPS18B, DLK1, RPL8, TAF1, CPEB1, TBL1XR1, RPL36, GAPDH,
DDX17, PACSIN2, NAP1L1, YWHAB, TRIM56, BCL2L1, TIAM2, RPLP0, CLASP2, ZNF146, KAT6A, UBP1, RPS6KC1, YTHDF2, AFF1, EMID1, OSBPL9, FUS, RPS11, LRP12, ATF7IP2, RHOA, ZRANB2, RAPGEF2, QKI,
STIM2, ITPRIP, PPP1R9B, GRB2, GMPS, VPS13A, KLHL23, TAF15, SPTLC2, CPED1, SLC25A17, SLTM, LARP4, TMPO, UBAP2, NDC1, ATAD3A, SLC19A1, POFUT3, DMTF1, DNAJC5, MAPK14, PHIP, SF3B1, NPAT,
POLK, RRP15, MYH9, ST3GAL3, TACC1, USP24, DYNC1H1, PMEPA1, KIAA0319L, ITFG1, SMC4, TGOLN2, CAPN2, RPAP3, FTH1, ICE1, WDR26, ENOSF1, CARS1, CR1L, GLRX3, PRKAR2B, SF3A3, GALNT11, INTU,
YARS1, SMG6, CDC73, MYO18B, PA2G4, TAF3, ANKRD12, ARHGAP6, HERC1, NRDC, GIGYF2, PKM, EIF4G3, TCF3, POU2F1, LIMA1, KIF14, UBE2Z, ATF5, CERS6, DNM2, NMU, LAPTM5, CLYBL, MAST2,
THOC2, TFCP2, NBAS, RANBP10, THUMPD3, UBE2D3, COMMD1, HNRNPA3, HSPA5, SACK1A, NR2F2, PRKDC, CADM2, GFM2, HNRNPH1, PIBF1, ATP6V0A1, EIF3I, SYNRG, POTEF, PRKD3, PKN2, CALR, ERGIC1, AP2M1,
RELN, ARID2, MRPL48, CRPPA, USP9X, HP1BP3, LEPROT, PUM3, ENO1, RPLP2, SERBP1, XRCC2, KMT2C, RHAG, HYCC2, FRYL, CHCHD2, KDM5B, ANO10, MRTFB, METAP1, ABHD2, DHDDS, BAZ2B, HADHA,
F2RL3, GNAS, RICTOR, AGPAT3, RPS14, CTBP2, GSTP1, THADA, KDELR1, NDUFS4, LYRM7, ANKIB1, ATP2B1, CERT1, SLC7A6, PARK7, PANK3, VIM, EPRS1, PTGES3, ASPM, HIVEP1, FXR1, MOSMO, RPL28,
RABGAP1L, TENM1, PRKN, RACK1, SEC11A, SCN9A, OGA, KPNA6, TET1, ASNS, HS3ST3A1, DRC8, PCSK6, TIMP1, RPL15, NUP153, UBR2, VPS13C, XRCC6, H3-3B, VCL, GLB1, EXOC6B, UCK2, HELZ,
BCOR, EIF3H, HAT1, UPF2, SLC20A2, SMARCC1, STMN1, EZH2, LRPPRC, NIBAN1, UBE2L3, SLC1A5, REV3L, TTF2, MED27, COMMD10, PRKCSH, SMPD4, GFPT1, H2AC6, RPL19, LSM12, DNAJC21, FANCC, ATRX,
NUP214, SET, TCF7L2, AARS1, FBXO28, POM121C, HIP1, TLK1, NLK, RALY, HBA1, FUBP3, MUSK, TMEM131L, GOLGA2, UBR4, RAB28, PHTF1, DLG1, SUPT16H, MPHOSPH10, SEC31A, LDHA, ERP44, RPS8

Set: K562 TOFACITINIB 10UM 24H
